Organism: Homo sapiens
Source: Enrichr library LINCS L1000 Chem Pert Consensus Sigs
Set type: genes differentially expressed after treatment with a drug or compound
Resource: https://maayanlab.cloud/sigcom-lincs/#/Download

Up-regulated or higher (246):
ABCC4, ACSL4, ADAMTS1, ADGRL2, AGA, AKR1B1, AKR1B10, AKR1C1, AKR1C2, AKR1C3, ALDH7A1, ANOS1, ANXA2, ANXA4, APBB2, ARMCX5, ASNS, B4GALT3, BABAM1, BAD, BCAT1, BDNF, BEX1, BEX4, BIN1,
BTG3, C2CD5, C4BPA, CA2, CAPN2, CCL19, CCNB2, CCR7, CD52, CD55, CDK14, CEACAM7, CEP170B, CHN1, CHRDL1, CHRM3, CITED2, CMAS, CNTNAP2, COL4A3, COL4A5, COL9A2, CPS1, CSRP2, CST4,
CXCL10, CXCL14, CXCL2, CYP4B1, DCLK1, DCSTAMP, DCT, DHDDS, DKK2, DMBT1, DMD, DNAJB6, DOK5, ECT2, EGR3, EHF, ELF5, EML4, EPHA3, EPS8, ETHE1, ETNK1, ETV5, EXOC5, EXT1,
FBXW2, FGFR1, FLRT3, FMO2, FOLR1, FOXF1, FOXG1, FOXN3, FRZB, FST, FTL, FTSJ1, FXYD2, FZD6, GAB2, GAL, GATA2, GGTLC1, GOLT1B, GPC3, GPC4, GPX2, GRIA2, GSTA4, GSTP1,
GSTZ1, HEATR1, HERC6, HMG20B, HOXD1, HPGD, IFI44, IFI44L, IFIT1, IFIT3, IFT57, IGF2BP3, IGFBP1, IGFBP2, IL6, IL7R, INSL4, IRS2, ITGA6, JUNB, KCTD14, KHSRP, KLF2, KLF4, LDHB,
LDOC1, LGR5, LIMCH1, MAL, MAMLD1, MAOA, MAOB, MAP4K4, MEIS2, MFAP2, MN1, MSLN, MX1, MX2, MYBPC1, NANOG, NANS, NAV2, NAV3, NCSTN, NDRG2, NECTIN3, NID2, NINJ2, NQO1,
NR2F1, NR4A2, NUAK1, NUDT15, NXN, OSMR, P3H2, PCLAF, PDHX, PEX19, PFDN4, PLA1A, PLAAT4, PLAC8, PLCXD1, PLEKHA5, PLEKHM1, PLPP2, PLSCR3, PPARG, PPOX, PPP1R9A, PPP2R3A, PRKCI, PRNP,
PRPF4, PSAT1, PSMD5, PTGS1, PTH2R, PYROXD1, RAD51AP1, RBM3, RBPMS, RCAN2, RFC2, RPL36, RPS17, S100A6, SCGB1A1, SELENBP1, SERPINE2, SFTPA2, SFTPC, SFTPD, SH3BGRL, SIAH1, SIK1, SINHCAF, SLC34A2,
SLC35F2, SLC3A1, SLC7A11, SLC7A8, SLIT2, SMARCD1, SMS, SMYD3, SOSTDC1, SOX11, SPON2, SPRY1, SPRY2, SSR2, ST18, SULT1C2, SYT1, TAGLN2, TCEAL9, TESC, TFPI2, TGFBR2, TIMP1, TLE5, TMEM158,
TMOD3, TMSB15A, TNFSF10, TNIK, TPK1, TPSAB1, TPSB2, TSC22D1, TSPAN8, TSPO, TUBB2A, TXN, UBQLN2, UQCRB, UXT, WFDC2, YBX3, YWHAH, ZBTB18, ZHX2, ZNF589

Down-regulated or lower (248):
GPER1, PCSK6, ZGPAT, FCER1G, CLDN7, IRF3, CPVL, BOLA1, C1QB, CYTIP, ITGB2, MARCKS, NRXN2, ECHDC3, C1QTNF3, SFRP4, ZNF721, OPN3, LAPTM5, KCTD12, ADA, CYTL1, ITGB1BP1, IFITM2, CAP1,
GPX3, F13A1, ORMDL2, PSMD4, SMTN, RAMP1, RUFY3, PLXNA2, CAPZB, PMEPA1, S100A7, PRR11, PDZK1, WASHC4, HOMER3, ACAA1, INSR, ABAT, MAN1C1, LSP1, GZMM, CYBB, ZNF586, S100A14, SLC46A3,
RPL39L, IL16, CCL18, BID, WT1, KRT14, CD163, MSX1, HOXC6, MT1X, PLXNC1, COXFA4L2, PDPK1, CETN2, FGL2, CD81, MSMO1, FKBP5, TYMS, SLC4A4, SERPINA1, CHN2, HSPA1A, EPCAM, GALNT3,
P4HTM, GLUL, GNG5, SQLE, ADM, S100A8, SPATS2L, MBD2, ACTR3, TMEM50B, FOXD1, CSTA, USP7, PSMD6, SRPX2, PIGP, NMB, LAP3, AIF1, PDLIM5, PSCA, VAMP5, MYL12A, SAT1, RARRES2,
ITGAV, S100A2, MYD88, TNFRSF12A, STK10, ACLY, ECM1, LDHA, LCP2, CD99, EXOSC4, HP, RGS1, PIP5K1A, HSPA2, DIPK1A, CD14, BAG3, PHLPP1, TESK1, VAMP8, PFKP, MAP3K5, PLOD2, TGFB1,
HLA-DMA, CTSB, SLC30A1, TACC1, EEF1A2, KDM3A, ELK3, KIAA0753, BRCA1, DIO1, ARMCX3, SLC39A14, EPS8L1, RUBCNL, TSPAN15, CANT1, SORBS1, DSP, SIRT3, CSF1R, TPP1, MSRB1, IRF8, MLC1, ST6GAL1,
CDC42, KRT19, DNAJA1, GLT8D1, SLC2A10, PXDN, KRT17, PTPRE, SPRR3, ID3, AEBP1, HBEGF, SLC2A5, NSDHL, PPL, THBS1, C1QA, LPIN1, MTCL1, BARD1, IDH2, DDX42, KIF20A, GZMB, ACKR3,
MICALL2, ST6GALNAC2, RBP4, SRGN, MSL1, NOTCH1, TPM2, KRT23, CGREF1, CEACAM6, SPCS1, TCIRG1, CLU, REEP1, CTSZ, NUDT9, CERS6, SLA, PNKP, NPIPB3, TYROBP, CHGB, PFKFB3, MMP9, SPARCL1,
ALDH1A3, RRS1, SYNE1, PSMD12, TIMP3, TIAM1, PCNA, CD164, COL2A1, F5, TMT1A, CDC42SE1, IARS2, SERPINA5, MAP7, NPR2, LYPD1, TAF15, BRD2, AHNAK2, MAP1A, MPO, GABRE, FBXO2, TBX3,
CLDN10, ANXA6, CARHSP1, STAB1, G0S2, S100A9, ADI1, DHRS2, TNNT1, ABHD6, CDC20, SERPINB5, QPCT, CHST12, DNAJA3, KRT6A, CTSG, CHST15, NDUFAF3, S100B, AGT, C3AR1, HSPA6

Set: 2-AMINOANTHRAQUINONE
